Gene list: Fusidic acid_NCI-H460
Species: Homo sapiens
Database: Harmonizome dataset Tahoe Therapeutics Tahoe 100M Perturbation Atlas
Description: Fusidic acid perturbation in NCI-H460 cell line (Tahoe Therapeutics)
Set type: drug perturbation
Association: gene-drug perturbation associations by differential expression of gene following drug perturbation
Measurement: gene expression by RNA-seq

Increased expression (100):
PM20D1, PDE10A, DST, COL8A1, KYNU, COL5A2, CDH11, HNRNPA2B1, HERC4, GRAMD1B, ASPH, ADARB2, SMOC1, CTIF, P3H2, FMNL2, GDA, MCL1, DYNC1H1, DOCK4, GBE1, PDLIM5, SPTBN1, ESYT2, TRIO,
EZR, FNDC3A, MYOF, PRKN, HSP90B1, SLC38A2, HNRNPU, HNRNPH1, PITPNC1, PRELID2, ZSWIM6, CTBP2, TGFBR1, HSP90AA1, PKM, SH3KBP1, ENO1, COL4A5, TPT1, MYH9, SAMD4A, MAML3, ANTXR1, RPL41, SPOCK1,
CRIM1, SPTAN1, HIVEP2, INTS6, ZEB2, ZNF638, SRRM2, CREB3L2, HDAC4, GPHN, FAT1, HUWE1, TPR, BMP6, SQSTM1, CEP72, NR4A3, DNAJC5, HNRNPA1, PPFIBP1, RAB3B, ABL2, NAP1L1, BCAR3, ADARB1,
EXT1, MACF1, RPL37A, EEF1A1, DOCK5, HNRNPC, SLC2A13, ARHGEF7, PPP1R15A, CLTC, AKAP13, EPHA4, YWHAG, AGTPBP1, NPM1, TNFAIP3, HSPA8, FAM107B, GOLGB1, RAPGEF2, EIF3A, CREB5, ZC3HAV1, NR3C1, CALR

Decreased expression (100):
- GAPDH (glyceraldehyde-3-phosphate dehydrogenase)
- FN1 (fibronectin 1)
- CD55 (CD55 molecule (Cromer blood group))
- PLCB1 (phospholipase C beta 1)
- CYP1B1 (cytochrome P450 family 1 subfamily B member 1)
- NAMPT (nicotinamide phosphoribosyltransferase)
- ADAMTS6 (ADAM metallopeptidase with thrombospondin type 1 motif 6)
- VIM (vimentin)
- IGFBP3 (insulin like growth factor binding protein 3)
- TFPI2 (tissue factor pathway inhibitor 2)
- TMSB10 (thymosin beta 10)
- TM4SF1 (transmembrane 4 L six family member 1)
- RBMS3 (RNA binding motif single stranded interacting protein 3)
- S100A6 (S100 calcium binding protein A6)
- SEMA3A (semaphorin 3A)
- FTL (ferritin light chain)
- NRCAM (neuronal cell adhesion molecule)
- PDE3A (phosphodiesterase 3A)
- PTPN12 (protein tyrosine phosphatase non-receptor type 12)
- STC1 (stanniocalcin 1)
- NCKAP5 (NCK associated protein 5)
- SRGN (serglycin)
- FTH1 (ferritin heavy chain 1)
- GNAS (GNAS complex locus)
- RPLP0 (ribosomal protein lateral stalk subunit P0)
- ATP5F1B (ATP synthase F1 subunit beta)
- SLC16A6 (solute carrier family 16 member 6)
- CDH13 (cadherin 13)
- PCBP3 (poly(rC) binding protein 3)
- MAP3K2 (mitogen-activated protein kinase kinase kinase 2)
- TMX4 (thioredoxin related transmembrane protein 4)
- TFPI (tissue factor pathway inhibitor)
- SOX4 (SRY-box transcription factor 4)
- S100A10 (S100 calcium binding protein A10)
- PSD3 (pleckstrin and Sec7 domain containing 3)
- RTN4 (reticulon 4)
- SBF2 (SET binding factor 2)
- PDIA3 (protein disulfide isomerase family A member 3)
- ERO1A (endoplasmic reticulum oxidoreductase 1 alpha)
- HSPA5 (heat shock protein family A (Hsp70) member 5)
- SLC7A2 (solute carrier family 7 member 2)
- GPRC5A (G protein-coupled receptor class C group 5 member A)
- EIF1 (eukaryotic translation initiation factor 1)
- PTGR1 (prostaglandin reductase 1)
- MFF (mitochondrial fission factor)
- LMAN1 (lectin, mannose binding 1)
- PGK1 (phosphoglycerate kinase 1)
- NUCKS1 (nuclear casein kinase and cyclin dependent kinase substrate 1)
- HSPD1 (heat shock protein family D (Hsp60) member 1)
- SLC25A37 (solute carrier family 25 member 37)
- PTMA (prothymosin alpha)
- SERPINB2 (serpin family B member 2)
- UBC (ubiquitin C)
- CTNND2 (catenin delta 2)
- BMERB1 (bMERB domain containing 1)
- SLC25A6 (solute carrier family 25 member 6)
- EIF4A1 (eukaryotic translation initiation factor 4A1)
- MT2A (metallothionein 2A)
- RPL12 (ribosomal protein L12)
- SEMA3D (semaphorin 3D)
- LOC112694756 (uncharaterized LOC112694756)
- ADGRB3 (adhesion G protein-coupled receptor B3)
- ASTN2 (astrotactin 2)
- PFN1 (profilin 1)
- PDIA6 (protein disulfide isomerase family A member 6)
- BCAS3 (BCAS3 microtubule associated cell migration factor)
- RBPJ (recombination signal binding protein for immunoglobulin kappa J region)
- ADGRD1 (adhesion G protein-coupled receptor D1)
- WARS1 (tryptophanyl-tRNA synthetase 1)
- FRMD4B (FERM domain containing 4B)
- HSP90AB1 (heat shock protein 90 alpha family class B member 1)
- RPL39 (ribosomal protein L39)
- HDAC8 (histone deacetylase 8)
- SLC25A5 (solute carrier family 25 member 5)
- CRLF2 (cytokine receptor like factor 2)
- ITGBL1 (integrin subunit beta like 1)
- FOXC1 (forkhead box C1)
- HIF1A (hypoxia inducible factor 1 subunit alpha)
- TGFBI (transforming growth factor beta induced)
- TKT (transketolase)
- PDGFA (platelet derived growth factor subunit A)
- RACK1 (receptor for activated C kinase 1)
- PDE4B (phosphodiesterase 4B)
- AGAP1 (ArfGAP with GTPase domain, ankyrin repeat and PH domain 1)
- SOX6 (SRY-box transcription factor 6)
- FNBP1 (formin binding protein 1)
- CXXC1 (CXXC finger protein 1)
- B2M (beta-2-microglobulin)
- OSMR (oncostatin M receptor)
- DLGAP1 (DLG associated protein 1)
- LAMB1 (laminin subunit beta 1)
- DPYD (dihydropyrimidine dehydrogenase)
- RPS4X (ribosomal protein S4 X-linked)
- PRKD3 (protein kinase D3)
- MAP1B (microtubule associated protein 1B)
- RPS24 (ribosomal protein S24)
- TPM4 (tropomyosin 4)
- PHLDA1 (pleckstrin homology like domain family A member 1)
- RPS28 (ribosomal protein S28)
- NCOA7 (nuclear receptor coactivator 7)
